Up-regulated Genes In The Heart Of Dox Treated FRDAkd Vs WT Mice At 16 Wk GSE98790
Homo sapiens, Enrichr library HDSigDB Human 2021

Study: GSE98790
Set type: gene signatures collected for Huntington's disease research
Resource: https://www.hdinhd.org/

Genes (489):
ABCC3, ABHD17C, ACER3, ACOT9, ACSL5, ACTB, ACTN1, ACTR3, ADAM8, ADAMTS2, ADGRE1, AIF1, AK2, AKR1B10, AKR1B15, ALDH1A2, ALDH3B1, ALDH3B2, ALG5, ALOX5AP, ANGPTL2, ANLN, ANXA2, ANXA2P2, ANXA3,
APOBR, APOE, ARF6, ARHGAP30, ARHGDIB, ARL11, ARL6IP1, ARMCX2, ARPC1B, ARPC4, ARPC5, ARRDC4, ASAH1, ASNS, ASPSCR1, ATF4, ATP6AP2, ATP6V1A, ATP6V1H, ATP8B1, BCAT1, BGN, BICC1, BIN1, BIRC5,
BLVRB, BMP1, C1QA, C1QB, C1QC, CA13, CALM2, CALM3, CAPG, CASP1, CASP4, CASP5, CASP8, CCL15, CCL18, CCL2, CCL23, CCL3, CCL3L1, CCL3L3, CCL4, CCL4L1, CCL4L2, CCL7, CCL8,
CCN4, CCN5, CCNB1, CCR5, CCT3, CD300LD, CD300LF, CD44, CD52, CD53, CD63, CD68, CD84, CDC20, CDC42, CDCA3, CDCA4, CDCA7, CDK1, CDK2, CDR2, CDT1, CERS2, CFDP1, CFP,
CH25H, CHSY1, CLEC4A, CLEC4C, CLEC4D, CLEC6A, CLEC7A, CLU, COL16A1, COL1A2, COL3A1, COL4A2, COL5A1, COL6A1, COLGALT1, CORO1A, CORO1C, COTL1, COX6A1, CSF1, CSTB, CTPS1, CTSB, CTSC, CTSK,
CTSS, CTSZ, CXCL1, CXCL16, CXCL2, CXCL3, CYBA, CYP7B1, CYTIP, DAB2, DBNL, DNMT3L, DOK3, DPP7, DPYSL3, DYNLL1, E2F1, EBPL, EDNRB, EEF1E1, EFEMP2, EGR1, EIF1AX, EIF1AY, EIF4A1,
EIF4EBP1, EIF6, ELOVL1, EMP1, EMP3, ENO1, ENPP1, ERH, ESYT1, EVI2A, EXT1, F13A1, F2R, FAM111A, FBLN2, FCGR2A, FCGR2B, FCGR2C, FCGR3A, FCGR3B, FCN1, FCN2, FEN1, FERMT3, FGL2,
FHL1, FKBP10, FKBP11, FLNA, FOLR2, FOLR3, FOS, FRZB, FSCN1, FSTL1, FXYD5, GADD45G, GASK1B, GCLM, GDF15, GLIPR2, GLRX, GMFG, GMPR2, GNB1, GNL3, GPNMB, GPR176, GPX1, GPX7,
GRN, GUSB, H2AC12, H2AC4, H2AC7, H2AC8, H2AZ1, HDAC1, HEATR1, HEXB, HFE, HK3, HMOX1, HNRNPAB, HSD17B12, HVCN1, ICAM1, IFI30, IFITM1, IFITM2, IFITM3, IGF1, IGF2BP2, IGFBP7, IL11,
INHBA, IRF5, ITGA5, JUNB, KCNAB2, KDELR3, KIF22, KLHL6, LAPTM5, LAT2, LCN2, LCP1, LGALS3, LGALS3BP, LGALS9, LGALS9B, LGALS9C, LGMN, LHFPL2, LHFPL6, LITAF, LMNA, LOX, LOXL1, LOXL2,
LPAR1, LPXN, LRP12, LSP1, LXN, LY86, LY9, LYZ, MAD2L1, MAGED2, MAN2B1, MCAM, MCM5, MEDAG, MEOX1, MFAP5, MFSD1, MLLT11, MMP10, MMP12, MMP14, MMP2, MMP3, MOB3A, MOGS,
MPP1, MRC1, MS4A6A, MS4A6E, MS4A7, MSN, MT1X, MT2A, MVP, MYD88, MYO1F, NANS, NCF4, NCKAP1L, NECTIN3, NES, NFKBIZ, NHP2, NME1, NMRAL1, NNMT, NOL12, NPC2, NPPB, NRM,
NRROS, NUAK2, NUBP1, NUDT18, NUDT5, NUSAP1, OAS1, OASL2P, OLFML3, OSMR, OSTC, P2RY13, P2RY6, PA2G4, PAMR1, PANX1, PBK, PCLAF, PCOLCE, PDE1A, PF4, PF4V1, PFKP, PFN1, PHF11,
PIP4K2A, PLA1A, PLA2G15, PLAC8, PLD4, PLEKHO2, PLOD3, PLSCR1, POGLUT1, PPIC, PPP2R5C, PRC1, PRDX4, PRELID1, PRKCB, PROS1, PRPF38A, PRRC1, PSAT1, PSMA5, PSMB3, PSMC4, PSMD13, PSMD14, PSMD8,
PTBP1, PTGIS, PTPN6, PTX3, PXYLP1, RAB15, RAB32, RAB5C, RAB7B, RAB8B, RAP1B, RAP1BL, RCN3, RENBP, RETREG2, RGS10, RGS16, RHOC, RPL13A, RPL38, RPN2, RPS6KA1, RRBP1, RRM1, RTN4,
S100A11, S100A4, S100A6, SASH3, SDC3, SDCBP, SEC13, SEC61B, SELPLG, SEPTIN9, SERP1, SERPINA3, SERPINB6, SH3BGRL, SH3BGRL3, SH3BP2, SH3PXD2B, SHISA5, SIGLEC1, SIGLEC24P, SIGLECL1, SIRPA, SIRPB1, SIRPG, SKAP2,
SLA, SLAMF9, SLC11A1, SLC15A3, SLC1A3, SLC2A1, SLC35B1, SLC35B4, SLC40A1, SLC48A1, SLC61A1, SLC7A5, SMARCB1, SNAI1, SNRPD1, SNX10, SNX7, SOAT1, SOCS2, SOCS3, SPARC, SPCS3, SPHK1, SPIC, SPP1,
SPRR1A, SPRR1B, SRA1, SRD5A3, SRM, SRPX2, STAB1, STAT3, SULF1, SVEP1, SYNPO2L, TBCD, TBXAS1, TCIRG1, TFRC, TGFBR1, TGFBR2, THG1L, THY1, TIMMDC1, TIMP1, TIPIN, TLR2, TLR7, TMEM176B,
TMEM39A, TMEM51, TMEM87A, TMEM97, TMSB10, TNC, TNFRSF11B, TOP2A, TPM3, TPM4, TREM2, TSPO, TUBA1A, TUBA1B, TUBB, TUBB2A, TUBB2B, TUBB6, TXNDC5, TYMS, TYROBP, UAP1L1, UCK2, UHRF1, UNC93B1,
USP18, USP41P, VASN, VAT1, VAV1, VCAM1, VIM, VMP1, VSIG4, WLS, YIPF1, YWHAZ, ZFAND2A, ZYX
